Triiodothyronine-[13C6] hydrochloride (T3 thyronine) 53442265 human GSE29159 sample 3042
Homo sapiens, Enrichr library Drug Perturbations from GEO

Study: GSE29159
Set type: genes differentially expressed after treatment with a drug or compound
Resource: http://www.ncbi.nlm.nih.gov/geo/

Up-regulated or higher (362):
MYDGF, HLF, NSDHL, B3GNT2, RSPRY1, TUBA1C, GPC3, EIF4A1, TMEM59, FASN, GRHPR, FGB, SNORA73A, IDI1, IL32, SLC20A2, GRB7, HIF1A, H2AZ2, NMD3, BCAS2, FGA, NCOA4, ERRFI1, APOE,
COX6A1, SLC25A15, YWHAB, SLC23A2, PDLIM1, NDUFB9, PXDC1, VDAC3, TPRA1, SRXN1, DLG1, BCL2L1, MSL1, C3, PLRG1, DNAJB11, TOP2A, MCM8, ACSL3, TNS4, RCAN3, ACTR3, ARHGEF12, ABCC6P1, LAMC1,
SERPIND1, ALAS1, PSMC3IP, CSRP1, SAT2, DNAJB1, RRN3P2, SPRED2, FOXD4L4, RPL26, CABLES2, MRFAP1, ACSL4, ARPC1B, SLC3A2, CLDN6, ABHD2, BHLHE40, NRIP1, ELOVL5, GDF15, DDX1, ATP5PD, DDIT4, HSD11B2,
UBE2K, TXN, RN7SK, RNF114, SLC38A3, GLRX5, RAB5IF, ADD1, ACTN1, CERS4, PHACTR2, NACA, ENPP2, RPS3, CEBPB, RHOB, DARS1, SLCO2B1, PRKAR1A, ATP1B1, TSPAN14, KTN1, SLC29A4, GM2A, MIDN,
CASTOR2, CD9, ERMP1, EHBP1, NAA50, F2, GADD45A, STAM, DND1, NAP1L1, IL13RA1, SF3A3, TRIM33, CPT1A, SERGEF, ZNF165, ZNF503, RASSF4, CDC42EP1, GPCPD1, IPO7, SLC25A51, RARS1, HEXIM1, ATP5PO,
LAPTM4A, PARK7, CLDN1, UBC, FBXW2, UAP1, POR, KIF1C, FTL, YWHAE, TBCEL, POLB, SERPINF1, UMPS, FGG, SCYL1, LOC400927, MYL12B, WWTR1, CSE1L, APOA5, ERGIC3, ACSS2, PTPRF, PCYOX1,
SPOCK2, RHPN2, ZFAND2A, GSE1, TMBIM6, FLNB, TSKU, TNS3, SMG1P2, TFRC, HLA-A, SCNN1A, MBL2, SERINC2, ORM2, UBD, ALDH7A1, HLA-B, SDC4, PLXNB2, AIFM2, TINAGL1, TF, CYP24A1, LIMS1,
LGMN, TNFRSF1A, NOMO2, CS, CSNK1D, HMOX1, ZMIZ1, MPC1, AMBP, RPS20, ACTB, TP53INP2, CCNI, HSPA8, SULT1A2, SELENOT, RRN3, PGAM4, MPV17L, ENG, APOC1, MAP3K1, ITCH, PSMA6, AKR1C3,
SERPINF2, MAP3K8, CMIP, HIVEP2, HSPA1A, SLC51B, FBXO7, FGFR3, ASAH1, LPCAT3, LGALS8, NUPR1, RPL21P28, ABCD1, TP53I3, RPS15A, FNDC3B, TARS1, MSMO1, SERPINE1, PICALM, EIF3A, UBE2D1, SEMA7A, APOB,
ORM1, CRIM1, CDC34, MREG, B2M, GPAM, ID2, SERPINC1, LGR5, BZW1, RAB11FIP4, PTMS, HEG1, PLEKHB2, ACSL1, HNRNPL, OXA1L, SERPINB9, PPP6R3, UGT2B4, EBPL, PRDX1, FN1, SLC13A5, SLC6A11,
FYN, EIF3L, IL6ST, UCK2, ACSM2A, RPL35, TMEFF1, DLAT, CYP1A1, RPL38, UGDH, SAT1, HGD, ACSS3, PTP4A1, WSB2, CABLES1, SLC16A6, ZBTB38, TTC39C, KPNA2, SLC25A3, NXF1, TSPAN7, SEC24B,
RPLP1, REXO2, HNRNPK, HAMP, HNRNPU, LEO1, CPEB4, SLC7A5, DCK, SERPINB1, AK3, PRC1, ATP2A2, M6PR, RACK1, NFKBIA, GCNT3, CDC6, A1CF, SGK2, ACSL5, HNRNPM, PSMB4, CHN2, RAB11B,
SLC1A2, GCH1, DUSP16, MOB1A, EIF4H, MAPRE1, LAPTM4B, EIF5AL1, OAT, GSR, CD59, KLHL5, PIP5K1A, MLXIPL, AURKB, MTCH2, MKNK2, ABCC1, SSC4D, PLCXD1, NPC2, MRPL20, LDLR, SMG1P5, DPP4,
ADM, TACO1, PARL, DPM1, PTPN11, TMBIM1, COQ10A, HERPUD1, B4GALT2, STOM, BAIAP2L1, C1orf115, ZMPSTE24, PTAFR, TIMP3, H4C3, MMD, APOA2, CES1, NPC1, TMEM184B, CPPED1, EIF1, ARSB, EPAS1,
ORMDL3, AJUBA, ENAH, GSN, ICOSLG, CYTH1, VASN, TXNRD1, GBE1, MCL1, GPAT3, VMP1

Down-regulated or lower (238):
A2M, AAMP, ABAT, ACAT2, ACTR2, ADGRG6, ADH6, AFP, AGPS, AKR1B10, AKR1C1, ALB, ALDH18A1, ALDH1B1, ANKRD1, ANP32AP1, APEX1, APOA1, ARHGAP18, ARL6IP1, ARPC2, ATP5MK, BAMBI, BTF3, CALM3,
CANX, CCN2, CCT6A, CCT7, CDH2, CDK6, CEMIP, CENPV, CHDH, CHP1, CKS1B, CLU, CNP, CORO1C, CTNNB1, CTNND1, CTSD, CXADR, DCTPP1, DCXR, DDAH1, DHRS2, DKK1, DRG1, DSC2,
DSP, DUSP9, ELF1, ELL2, ELMO2, EML4, ENC1, ENO2, EPS8, ERH, ERP29, FABP1, FAM120A2P, FBL, FGL1, FOXO3B, FUCA2, GAPDH, GLUD2, GLUL, GLYCTK, GPI, GUSBP15, H2AC20, H2BC14,
H3C2, HNRNPA1P33, HNRNPA1P6, HP, HSD17B11, HSD17B2, HSPA1B, IDH1, IGF2BP3, IGFBP1, ILF3, IVNS1ABP, JAG1, KPNB1, KRT18, KRT19, KRT8, KRTAP5-7, LDHA, LINC01001, LYZ, MAD2L1, MAGED1, MARCKS, MCM3,
MDM2, METTL5, MGME1, MIR1181, MIR622, MRPL37, MT1G, MT2A, MTSS2, MYO1B, NEDD8, NEU1, NFYA, NHSL1, NKD1, NOTUM, NT5DC2, NUCLEOLIN, NUDT4, NUTF2, OAS1, OAZ1, ODC1, PAH, PCYT1B,
PCYT2, PDPK1, PEG10, PFN1P2, PGD, PGM1, PHB1, PHGDH, PIGY, PLCG1, PLPP3, POLR1C, POLR2F, POLR2G, POLR3K, PPIB, PRMT1, PRMT5, PRR19, PSMC1, PSMF1, PTTG1, PUM1, PYCR1, RASA4,
RN7SL1, RNA18S5, RNF43, RNU1-28P, ROBO1, RPL13AP5, RPL18A, RPL23A, RPL24, RPL34, RPL39, RPL41P5, RPS10, RPS11, RPS15, RPS27A, RPS3A, RPS6KA3, RPSA, RRBP1, RTCB, S100A10, SCARNA17, SEC61G, SELENOP,
SERPINA6, SERPINA7, SF3B6, SFN, SH3BGRL2, SHMT2, SLC16A13, SLC1A4, SLC25A1, SLC25A10, SLC2A1, SLC2A2, SLC38A2, SLC39A14, SLC5A6, SLC6A14, SNORA21, SNORA70, SNORD116-14, SNORD33, SNORD57, SNTB1, SORD, SOS1, SPATS2L,
SPHK1, SPP1, SPTBN1, SQLE, SSR1, SURF4, TGFBR2, TGFBR3, TJP2, TKFC, TM4SF1, TMC7, TMEM123, TMEM245, TMEM45B, TMSB10, TOX3, TRAM2, TRIB3, TRIM28, TRMT112, TSPY3, TTR, TUBB4B, TUBG1,
TXNIP, TYMS, UBB, UGT2B10, UGT2B28, UQCRC2, VSNL1, VTN, XBP1, XPO6, XRCC5, YBX1, ZC3H15
